Organism: Homo sapiens
Source: Enrichr library LINCS L1000 Chem Pert
Set type: genes differentially expressed after treatment with a drug or compound
Resource: https://clue.io/

Up-regulated or higher (99):
- ABCA5 (ATP binding cassette subfamily A member 5)
- ABCA6 (ATP binding cassette subfamily A member 6)
- ABCE1 (ATP binding cassette subfamily E member 1)
- ABLIM1 (actin binding LIM protein 1)
- ACAA2 (acetyl-CoA acyltransferase 2)
- ACKR4 (atypical chemokine receptor 4)
- ACSBG1 (acyl-CoA synthetase bubblegum family member 1)
- ADAM17 (ADAM metallopeptidase domain 17)
- AKR1C3 (aldo-keto reductase family 1 member C3)
- AMDHD2 (amidohydrolase domain containing 2)
- ANK2 (ankyrin 2)
- AP2S1 (adaptor related protein complex 2 subunit sigma 1)
- APOE (apolipoprotein E)
- ARHGEF4 (Rho guanine nucleotide exchange factor 4)
- ARID5B (AT-rich interaction domain 5B)
- ARIH1 (ariadne RBR E3 ubiquitin protein ligase 1)
- ARSD (arylsulfatase D)
- ART3 (ADP-ribosyltransferase 3 (inactive))
- ASAP3 (ArfGAP with SH3 domain, ankyrin repeat and PH domain 3)
- ASCC3 (activating signal cointegrator 1 complex subunit 3)
- ASL (argininosuccinate lyase)
- ATF5 (activating transcription factor 5)
- ATXN2L (ataxin 2 like)
- BCAT2 (branched chain amino acid transaminase 2)
- BMP10 (bone morphogenetic protein 10)
- C11orf71 (chromosome 11 open reading frame 71)
- C1orf35 (chromosome 1 open reading frame 35)
- CA4 (carbonic anhydrase 4)
- CAPN1 (calpain 1)
- CAPN10 (calpain 10)
- CASP6 (caspase 6)
- CCDC177 (coiled-coil domain containing 177)
- CCDC30 (coiled-coil domain containing 30)
- CCDC59 (coiled-coil domain containing 59)
- CCDC91 (coiled-coil domain containing 91)
- CD6 (CD6 molecule)
- CDV3 (CDV3 homolog)
- CEP83 (centrosomal protein 83)
- CGREF1 (cell growth regulator with EF-hand domain 1)
- CHD8 (chromodomain helicase DNA binding protein 8)
- CLDN15 (claudin 15)
- CLN8 (CLN8 transmembrane ER and ERGIC protein)
- CMPK1 (cytidine/uridine monophosphate kinase 1)
- CNOT4 (CCR4-NOT transcription complex subunit 4)
- COPZ1 (coat protein complex I subunit zeta 1)
- COQ8A (coenzyme Q8A)
- CPN2 (carboxypeptidase N subunit 2)
- CPNE3 (copine 3)
- CRBN (cereblon)
- CSNK2A1 (casein kinase 2 alpha 1)
- CXCR5 (C-X-C motif chemokine receptor 5)
- CYP1A2 (cytochrome P450 family 1 subfamily A member 2)
- DAPK1 (death associated protein kinase 1)
- DDB2 (damage specific DNA binding protein 2)
- DENR (density regulated re-initiation and release factor)
- DGCR6L (DiGeorge syndrome critical region gene 6 like)
- DMWD (DM1 locus, WD repeat containing)
- DTX2 (deltex E3 ubiquitin ligase 2)
- EPOR (erythropoietin receptor)
- EPS8 (EGFR pathway substrate 8, signaling adaptor)
- ERAP1 (endoplasmic reticulum aminopeptidase 1)
- FAM163A (family with sequence similarity 163 member A)
- FTSJ1 (FtsJ RNA 2'-O-methyltransferase 1)
- GNL3L (G protein nucleolar 3 like)
- GOLGB1 (golgin B1)
- GP2 (glycoprotein 2)
- HCCS (holocytochrome c synthase)
- HDAC6 (histone deacetylase 6)
- HMBS (hydroxymethylbilane synthase)
- IFNW1 (interferon omega 1)
- ITGB6 (integrin subunit beta 6)
- ITPR1 (inositol 1,4,5-trisphosphate receptor type 1)
- JPT2 (Jupiter microtubule associated homolog 2)
- KIF5C (kinesin family member 5C)
- LGI1 (leucine rich glioma inactivated 1)
- LHCGR (luteinizing hormone/choriogonadotropin receptor)
- LINC01587 (long independently transcribed non-coding RNA 1587)
- MOCS2 (molybdenum cofactor synthesis 2)
- NABP1 (nucleic acid binding protein 1)
- NPBWR2 (neuropeptides B and W receptor 2)
- NPRL3 (NPR3 like, GATOR1 complex subunit)
- NR1H2 (nuclear receptor subfamily 1 group H member 2)
- PLEKHH3 (pleckstrin homology, MyTH4 and FERM domain containing H3)
- PLXND1 (plexin D1)
- PMP22 (peripheral myelin protein 22)
- PRCP (prolylcarboxypeptidase)
- PSMD4 (proteasome 26S subunit ubiquitin receptor, non-ATPase 4)
- RAD50 (RAD50 double strand break repair protein)
- RADX (RPA1 related single stranded DNA binding protein, X-linked)
- SH3BP5 (SH3 domain binding protein 5)
- SHB (SH2 domain containing adaptor protein B)
- SYK (spleen associated tyrosine kinase)
- TAF1A (TATA-box binding protein associated factor, RNA polymerase I subunit A)
- TBC1D1 (TBC1 domain family member 1)
- USP19 (ubiquitin specific peptidase 19)
- XBP1 (X-box binding protein 1)
- ZNF839 (zinc finger protein 839)
- ZNF93 (zinc finger protein 93)
- ZRSR2 (zinc finger CCCH-type, RNA binding motif and serine/arginine rich 2)

Down-regulated or lower (70):
- CDC14B (cell division cycle 14B)
- HEBP1 (heme binding protein 1)
- ASRGL1 (asparaginase and isoaspartyl peptidase 1)
- MROH9 (maestro heat like repeat family member 9)
- PMM2 (phosphomannomutase 2)
- HSPA1A (heat shock protein family A (Hsp70) member 1A)
- PTK2B (protein tyrosine kinase 2 beta)
- ANKRD12 (ankyrin repeat domain 12)
- HBS1L (HBS1 like translational GTPase)
- CCR1 (C-C motif chemokine receptor 1)
- KRT12 (keratin 12)
- CPNE6 (copine 6)
- CDHR1 (cadherin related family member 1)
- MARS1 (methionyl-tRNA synthetase 1)
- ARRB2 (arrestin beta 2)
- APOA1 (apolipoprotein A1)
- CHD3 (chromodomain helicase DNA binding protein 3)
- GCNT3 (glucosaminyl (N-acetyl) transferase 3, mucin type)
- TMEM97 (transmembrane protein 97)
- CD81 (CD81 molecule)
- ADRB2 (adrenoceptor beta 2)
- CTRB2 (chymotrypsinogen B2)
- CDC42EP1 (CDC42 effector protein 1)
- FEM1C (fem-1 homolog C)
- IGF2R (insulin like growth factor 2 receptor)
- MAGI1 (membrane associated guanylate kinase, WW and PDZ domain containing 1)
- CAPZA2 (capping actin protein of muscle Z-line subunit alpha 2)
- CALCRL (calcitonin receptor like receptor)
- DECR2 (2,4-dienoyl-CoA reductase 2)
- CCND3 (cyclin D3)
- DSP (desmoplakin)
- GRN (granulin precursor)
- CCND2 (cyclin D2)
- RNMT (RNA guanine-7 methyltransferase)
- GFER (growth factor, augmenter of liver regeneration)
- HUS1 (HUS1 checkpoint clamp component)
- ACSL5 (acyl-CoA synthetase long chain family member 5)
- EXOSC4 (exosome component 4)
- HLA-DPA1 (major histocompatibility complex, class II, DP alpha 1)
- DST (dystonin)
- FKBP1A (FKBP prolyl isomerase 1A)
- CCNF (cyclin F)
- CUL9 (cullin 9)
- CARHSP1 (calcium regulated heat stable protein 1)
- HINT1 (histidine triad nucleotide binding protein 1)
- DNASE1L1 (deoxyribonuclease 1 like 1)
- ARIH2 (ariadne RBR E3 ubiquitin protein ligase 2)
- ELK4 (ETS transcription factor ELK4)
- DNAI2 (dynein axonemal intermediate chain 2)
- MNAT1 (MNAT1 component of CDK activating kinase)
- ASF1A (anti-silencing function 1A histone chaperone)
- ARAP2 (ArfGAP with RhoGAP domain, ankyrin repeat and PH domain 2)
- APPBP2 (amyloid beta precursor protein binding protein 2)
- LSM14A (LSM14A mRNA processing body assembly factor)
- AMZ2 (archaelysin family metallopeptidase 2)
- MYLK (myosin light chain kinase)
- CFLAR (CASP8 and FADD like apoptosis regulator)
- NOS3 (nitric oxide synthase 3)
- CAPRIN1 (cell cycle associated protein 1)
- ASB8 (ankyrin repeat and SOCS box containing 8)
- TNIP1 (TNFAIP3 interacting protein 1)
- BRD3OS (BRD3 opposite strand)
- DICER1 (dicer 1, ribonuclease III)
- DOP1A (DOP1 leucine zipper like protein A)
- CTBS (chitobiase)
- ICMT (isoprenylcysteine carboxyl methyltransferase)
- FRMPD1 (FERM and PDZ domain containing 1)
- ENPP1 (ectonucleotide pyrophosphatase/phosphodiesterase 1)
- CANT1 (calcium activated nucleotidase 1)
- ZBTB3 (zinc finger and BTB domain containing 3)

Gene set: CPC007 A549 24H-stock4s-72743-10.0
